ZNF844
Homo sapiens, CM4AI KOLF21J CRISPRi Gene Perturbation Atlas, Harmonizome

Up-regulated genes (265):
ART1, GARIN5B, COQ8B, HGF, ARHGAP15, NXPE4, IFNLR1, ATOH7, NPY2R, MED12L, TNFSF15, ITGAD, GATA3, GABRA6, UTS2, IZUMO1, ORM2, FREY1, ACER1, TSSK6, WFDC6, GATA2, ALX4, TMPRSS7, ESPNL,
CHRNB3, ADAP2, CST4, ERVW-1, PRELP, CA9, CRYGS, KCNA7, GOLGA8H, P2RX2, PTPRK, CHRND, TIMD4, OR14A16, SLC25A35, ZBED6, NPIPB8, RAX, HPR, ANTXRL, STRIT1, CNR2, BMP5, CEP20, CLEC7A,
CLEC4D, KLHDC1, KCNE1, KANTR, FGF10, TMEM150B, CD300A, ZGPAT, ISL1, PCDHGA7, CATSPERZ, AQP4, ZNF595, NANOGNB, SLC36A1, MYEOV, PITX2, TGM4, PTH, CRB1, MID1, ISLR, HSPA1L, GZMM, TMEM31,
FAM53A, CCDC83, TMEM178B, SFRP5, XAF1, CLEC18B, C10orf62, TNFRSF13B, NEU4, GATA4, SIDT1, GCOM1, SNTN, ANKRD33, DLX4, PLA2G12B, VWA5B2, PHLDB2, FAM110D, GNAQ, NPIPB7, SLC39A2, WNT9B, RAB9A, CSF3R,
SIPA1L1, MCOLN3, OVOL3, DAXX, ZC3H11B, AHSG, MSX1, LVRN, CNTN6, SOST, ZNF488, ACSBG2, HOXD12, ACTL10, PTPN13, DIO1, TRIM44, HSDL1, PP2D1, TMEM176A, ATG16L2, CHST7, DYNLRB2, LY6K, H2BW2,
ITK, ENDOU, DHH, PLEKHG7, HSF5, TMEM191B, CALHM1, XCL1, IFITM10, TRIM55, LPAR5, PNP, ELOVL3, B3GNT9, MEX3B, FXYD2, MS4A5, MGAT4A, GPR37L1, POU4F3, ATN1, ABCA12, RTN4RL1, THPO, CABCOCO1,
LANCL3, PKDREJ, L3MBTL4, CMPK2, H2BC15, SMIM22, PRAM1, FUCA2, OR2AT4, C2orf78, FUT6, IL1A, MOBP, RNASE1, HNRNPDL, LIMS3, ODAM, KNG1, ANGPT1, CPLX4, DRC7, SDSL, OTOP2, SGCA, OR10A6,
RGPD4, AADACL4, CDX1, URAD, IL9R, CHRNA2, OR52N2, OR2A7, TMTC2, QTGAL, ALOX5AP, SPON2, CIMIP2B, POSTN, HHIPL2, KLHL33, RBM19, RASAL3, ZC3H15, AGK, LGALS9, UBAP1, TRAPPC11, AMER2, THOC1,
CACNG1, SPDYE9, PASD1, ATP8B1, NRGN, CH25H, SPOP, TRPM5, LTA, DAAM2, IDI2, EFCAB12, AFM, DUOXA1, TRPM8, WEE2, DLK1, OR2B6, C11orf86, LRRC10B, GH2, HTR3C, ATG2B, ZAR1L, MRPL33,
USP39, OPRK1, MMP13, TKTL1, TTLL10, MTNR1A, CITED1, CEP350, H4C12, TMEM63B, CCNB3, UBAP2, FIGNL2, TEX48, S100A3, ACAN, IL23R, RAB11FIP3, FUT3, STOM, WDR5B, GLUD2, TMPRSS6, PLCD4, CNTFR,
VCX3A, ASAH2, TENM4, FOXE3, GJB1, RPAP2, B3GAT1, PKIG, GNB5, SLC25A26, FGF7, NPIPB9, TRMT1L, ABHD8, CCNI2
